Chromosome Kdm6A Disease-Promoting Autoimmune GSE128615 1
Mus musculus, Enrichr library RNAseq Automatic GEO Signatures Mouse

Study: GSE128615
Set type: genes differentially expressed between conditions of a GEO RNA-seq study

Up-regulated or higher (250):
6820431F20Rik, Acaca, Acad8, Acadm, Acot1, Agrn, Aldh4a1, Aldh7a1, Alpl, Amigo2, Apaf1, Arhgap21, Arhgef17, Arl2, Arxes2, Asap3, Atp5if1, B4galt2, Bag2, Bahcc1, Basp1, Bbc3, Bbs7, Bbx, Birc2,
Bloc1s2, Bmpr2, Ca13, Carmil1, Cbarp, Ccdc112, Ccdc30, Cd5, Cd6, Cd80, Cd81, Cdc42bpb, Cdc42bpg, Cenpv, Cfap418, Cibar1, Cilk1, Ckap4, Ckmt1, Clip3, Col5a1, Cox6b2, Cpne2, Cpne3, Csnk1e,
Cth, Ctnna1, Cttnbp2nl, Cul7, Cybrd1, D630023F18Rik, Dcaf17, Dclk1, Ddias, Dglucy, Diaph2, Dipk1b, Dnm1, Dock6, Dock7, Dtx1, Dync2h1, Dynlt3, Echdc1, Eif4a2, Eif5a2, Eno2, Epn2, Ercc5, Exoc4,
Fmnl2, Fn1, Fnbp1l, Foxred2, Frrs1, Galnt11, Galnt7, Gdf11, Gja1, Glipr1, Gm14648, Gm21092, Gm33707, Gm3512, Gm3636, Gm6483, Gm8935, Gng10, Golm2, Gprasp2, Gria3, Hacd2, Hdac11, Hlcs, Hmcn2,
Hmgn1, Hmgn3, Homer3, Hsf2, Hspg2, Ifi204, Ifih1, Ikzf2, Inppl1, Irak1bp1, Irf2, Itga5, Ivns1abp, Kcnf1, Kit, Klra7, Laptm4b, Lgalsl, Lgmn, Lipg, Lrfn1, Lrfn4, Lrp1, Lrrc28, Maged1,
Maoa, Mast4, Mbtps2, Micu3, Mmp14, Pfn2, Msi2, Mtmr7, Mycbp2, Myo5a, Naa20, Nbeal1, Ncoa7, Ncs1, Nf1, Nlgn2, Nppc, Nrn1, Nrp2, Nsg1, Ogdhl, Palm, Pcdhga5, Pcdhgc3, Pdcl,
Pdha1, Phlda3, Pi4k2b, Pak1, Plagl1, Plcg2, Plekha7, Plk2, Pmaip1, Pmm1, Poglut1, Ppp3ca, Prcp, Prlr, Prr5, Prrg4, Psrc1, Ptbp2, Ptp4a3, Ptpn14, Ptprf, Rab21, Rap2a, Raph1, Rbpms2,
Rec8, Rev1, Rfx7, Rgs1, Rgs12, Rhod, Rnf13, Rnf130, Rnf43, Ro60, Ryk, Sbf2, Scamp1, Scn3b, Septin3, Serpine2, Aig1, Sgsm2, Sh3bgrl, Slc35d1, Smim10l1, Snrpn, Sort1, Sox12, Spire1,
Ssx2ip, Stau2, Stc2, Stk3, Syde2, Syngap1, Taf4b, Tbc1d24, Tcf4, Tert, Tjp2, Tmem123, Trps1, Tspan13, Tspan31, Tspyl2, Tyro3, Ube2w, Ubxn7, Upf3b, Utf1, Uty, Vopp1, Vps13a, Wdsub1,
Zbed3, Zbtb10, Zbtb33, Zc3h7b, Zcchc3, Zdhhc1, Zdhhc2, Zfas1, Zfp160, Zfp229, Zfp266, Zfp280c, Zfp280d, Zfp365, Zfp40, Zfp608, Zfp612, Zfp72, Zfp827, Zfp874a, Zfp946, Zfp985, Zhx2, Zmat3, Zup1

Down-regulated or lower (250):
4930453N24Rik, 4930486L24Rik, 4933430I17Rik, A430005L14Rik, Aak1, Abca2, Abcb9, Abcc4, Abcg2, Abhd15, Abr, Abracl, Acap1, Acot11, Acp5, Acsbg1, Acss1, Actn4, Adcy7, Adgre5, Aip, Akna, Akt2, Antxr2, Anxa6,
Apobr, Arf5, Arhgap26, Arhgap29, Arhgdib, Arln, Art4, Atg13, Atp2b4, Bak1, BC021614, Bin2, Bmp2k, Bnipl, Cacnb1, Cactin, Capg, Ccdc33, Ccdc69, Ccdc88c, Ccne1, Cd101, Cd48, Cd86, Cd9,
Cdh23, Cdkn2d, Chchd10, Chdh, Chmp2a, Cib1, Ckb, Clic1, Clta, Cndp2, Cnr2, Cnst, Cobll1, Col15a1, Col23a1, Coro1a, Coro7, Cotl1, Cpm, Cyth4, D630039A03Rik, Dapl1, Dedd2, Diaph1, Dipk1a,
Dnajc15, Dok2, Dpy19l1, Dusp10, Ecm1, Ehd3, Elf4, Emb, Enpp1, Enthd1, Entpd1, Espn, Evi2a, Evl, Extl3, Eya2, F2rl1, F2rl2, F2rl3, Fbxo17, Fermt3, Fgd2, Flna, Fmnl3, Frmd6,
Ftl1, Fut7, Galnt10, Glipr2, Glrx, Gm2a, Gmfg, Gmip, Gpnmb, Gpr171, Gpr55, Gprin3, Grk2, Grk6, Gsn, Gtf2i, Haao, Hif3a, Hipk2, Hpcal1, Hsd11b1, Hspa12a, Ifnar1, Igsf23, Il10ra,
Ildr1, Inpp5b, Inpp5d, Iqgap2, Irf2bpl, Isg20, Itgb3, Itgb7, Itpk1, Itpr1, Kcna3, Kcnk5, Kdm6a, Klhl18, Lair1, Lamc1, Lasp1, Lat, Lax1, Lck, Ldlrap1, Lgals1, Lonp2, Lyl1, Map3k5,
Mgat4a, Mical1, Mtch1, Myo18a, Myo3b, Nans, Nbeal2, Ncf1, Ndrg3, Ndufb7, Neb, Neu3, Neurl3, Nfam1, Nfatc2, Nin, Arc, Npsr1, Nsmce1, Osgin1, P2rx7, Pdlim1, Pik3cg, Pip4k2a, Pitpna,
Plekho2, Podnl1, Ppdpf, Ppp3cc, Cap1, Psen2, Ptger2, Ptpn13, Ptpn18, Ptpn7, Ptprcap, Rab11fip4, Rab37, Rab5c, Rac2, Rasal3, Rasgrp4, Relt, Rgcc, Rnf144a, RP23-41B18.5, Rpa1, Rps6ka1, S100a4, Sbf1,
Selenow, Sema4a, Sema4b, Sema4f, Sh3kbp1, Sh3pxd2a, Slc39a4, Slc41a3, Slco4a1, Smad3, Smap2, Snn, Sod1, Sorcs2, Spats2l, Specc1, Spn, Ssbp4, Stambpl1, Sting1, Susd3, Sytl1, Sytl2, Tbc1d16, Tgfbr3,
Thy1, Tiam1, Tlr1, Tmem229b, Tmprss13, Tmsb10, Tmsb4x, Tnfrsf1a, Tnfrsf1b, Tnfrsf25, Tnfrsf8, Trbc1, Trbv1, Trim8, Trio, Trp53i11, Tspan14, Ttc7, Tuba4a, Ubash3b, Uso1, Vasp, Vim, Was, Znrf3
